Rap1a Rap1a mutant ile312val mouse GSE46209 sample 1445
Mus musculus, Enrichr library Gene Perturbations from GEO

Study: GSE46209
Set type: genes differentially expressed after knockdown, knockout, mutation or overexpression of the named gene
Resource: http://www.ncbi.nlm.nih.gov/geo/

Up-regulated or higher (319):
Cp, Nr3c2, Gprc5b, Lipo1, Thbd, Vstm2a, AW551984, Cbr3, Ivns1abp, Dlk1, Mdk, Zfp583, Shisa4, Gdf10, Cyp26b1, Rgs17, Sprr2h, Naalad2, Ptgs1, Pwwp3b, Rgs2, Cxcl2, Cd276, Mrps12, Arap2,
Ramp3, Abtb3, Lum, AI593442, Osr1, Hgf, Cck, Zic1, Ctla2b, Sco1, Glrx3, Cpxm1, Dkc1, Mgst1, Gm8203, Cd34, Rpl39l, Srm, Stox2, Raet1a, Fosb, Cacybp, Fendrr, Serpinb2, Sema3a,
Tuba3b, Polr1e, Thy1, Mmgt2, Hspe1, Ppid, Mei4, Cd1d1, Ccnd2, Ddias, Slc38a1, Dio2, Tuba3a, Slc7a11, Gprasp2, 3110040M04Rik, Sh2d1a, Slc25a5, Med18, Zfp365, Ca9, Tcim, Pcdh19, Chac1, En1,
Col25a1, Tcfl5, Gsto1, Clnk, Uaca, Mrpl12, Hsph1, Dyrk3, Hoxa2, Fez1, Upp1, Gnai1, Psmc4, Rtca, Sprr1a, Kpna2, Gm2897, Dpy19l1, Il1rl1, Hoxb4, Tmem70, Gar1, Lrrk2, Nt5dc2, Ctxnd1,
Dglucy, Ctsc, Commd3, Crlf1, Dleu7, Perp, Pde3b, Pmaip1, Cited2, Spon2, Ccnd1, Zfp268, Dkk3, Sgk1, Hspd1, Hdgfl3, Gusb, Dach2, Cyp1b1, Slc43a3, Antxr2, Slpi, Areg, Cd55, Ccl7,
Ptpre, Serpinf1, Tmem26, Ereg, Gfra2, Fap, Kti12, Mmp2, Zfp146, Gria3, Swap70, Atp10a, Slitrk6, Prl2c2, Nlrp4c, Rnf149, Elp5, Nqo1, Id4, Mcpt8, Thsd4, Ankrd1, Bcl6b, 4930579G24Rik, Nr2f1,
Zcchc10, Nhp2, Klf4, Nbea, Plau, A530088E08Rik, Heatr3, Hoxc8, Mmp10, Ngef, Tm4sf1, Denr, Odc1, 8430436C05RIK, Gemin4, S100b, Zswim1, Dock10, D430019H16Rik, 9230110I02Rik, Gpc3, Il11, BC022687, Mmachc, Plac1,
Dusp6, Rbp1, Tubb2a-ps2, Id2, Cpt1a, Kcne4, Arhgdib, F13b, Foxf1, Gzmd, Ddx21, Mogat2, Wif1, Rgs16, Ptger2, 9230114K14Rik, Grb14, Bmp2, Gtf2f2, Cerkl, Ptn, Tspan6, Ripk3, Zmat3, Crabp1,
Lcp1, Slc14a1, Lrrc59, Zfp979, Tnfaip6, Nme1, Trib3, Gpx1, Tac1, Twist2, Npr3, Serpine2, Tyw3, Tcaf2, Akr1b1, Cxcl3, D9Ertd720e, Fasn, Slfnlnc, Klrd1, Fbl, Col11a1, Mthfd2, Ccl2, Klhl13,
Rab32, Psat1, Sox2, Ptgs2, Mex3b, Trf, Pdgfra, Ptges, Eda2r, Rad1, Psmd6, H60c, Gcsh, Uchl3, Pcdh9, Thbs1, Akr1c12, Il2rg, Hoxb3, Slc6a15, Hecw2, Ccng1, Slc25a24, Clec7a, Prps1,
Rapgef2, Fli1, Dctd, Gtpbp4, Cox6b2, Pcdh7, Manf, Ddit4l, Tspyl4, Akr1c13, Efemp1, Vcam1, Cd14, A230058F20Rik, Cyp1a1, Sema3c, Dbnl, Tsr1, Cenpv, Klhl29, Bdkrb1, Dcxr, Phldb2, Cthrc1, Grem1,
Rps4l, Smarca1, Gap43, Ugt1a10, Ldhb, Abcc4, Il36a, Rab3c, Nedd8, Ushbp1, F630007L15Rik, Mmd, Brinp3, Mak16, Thbs2, Zfp239, Eps8, Arpin, Rab30, Slco4a1, Socs6, 1200016E24RIK, Il33, Zfp105, Ykt6,
Gpr176, Pdk4, Cpn2, Erdr1x, Bpgm, Tnfrsf11b, Gask1b, Masp1, Hmga1b, Fst, Pde8b, Bnc1, Rrs1, Oaf, Prrx2, Nrk, Pfas, Gm8096, Gsto2

Down-regulated or lower (281):
Erbb3 LOC100505161 Shtn1 Gls2 Rftn1 Rasgef1a Pip5k1a Hoxa10 GM19773 Trim5 Adam8 Prtn3 Asb14 Ifi204 4930447F24Rik Dtx4 Ifit3 Elfn1 Tstd1 9630010G10Rik Tex35 Foxn3 AU042950 Tmem170b Htra4
Rsad2 Lman1l Slfn8 5930436O19Rik Lonrf1 A430103D13Rik Ypel4 Serping1 Tle2 Corin Ly6c1 Adamtsl4 Map3k8 Rtn4rl2 Cox7a1 Acot13 Zbp1 1700023H06Rik Gstm1 Pgm2 Sbsn Olfml3 D630033A02Rik Gm16233 GM3426
9430034N14Rik Gvin1 Lxn Irf7 Adamts5 Cavin4 Atg10 Ppp1r3c Tslp Msln Dbp Gm5817 Aire Zfp217 Irx1 4933415E08Rik Fam120aos Ifi44 2700029L08Rik Ccn3 Dhx58 Pitx2 Cxcl10 A230106O10Rik Mtmr7
E330018D03RIK Susd1 Ccdc80 1110020A21Rik Otop1 Aspn Itgb8 Plce1 Psd2 Cpxm2 Pdia5 Stac2 Mamdc2 G2e3 9530006C21Rik Plvap Penk Col4a1 Lama5 Fsbp Plpp5 Itga7 Dzank1 Slco2a1 Oasl1
Ccl5 AI314760 Mgll Apol9b Mx1 Dct Cxcl5 Hap1 Oas2 Ifi47 Selenop Edn2 Isg15 Bhlhe40 8030497I03Rik Smox Oas1a Hmox1 Marchf3 8430428J23Rik H2-T11-ps Ddx60 Spns2 Ppp1r3b F2rl1
C4b H4c2 Ccdc68 Elobl Fabp4 Ifit1 Unc5b Npc2 Cyp4b1 Ifi27l2a Kdm4b Nrbp2 Cxcl1 Phf11d Mx2 Hoxd10 C76876 Krt7 Hdac8 Htra1 3830408D07Rik Mroh1 Cda Ccl20 Matk
Epb41l4a Dennd2b Kctd16 Dkk2 C1s1 Coch Rhpn2 Tent5a Tet2 Crabp2 Unc5c C3 Irx2 Sat1 Hoxa11 Fam241a Abi3bp Sts Wfdc2 A330075M08Rik Amz1 Hoxa9 Itih2 Casp4 Ddx43
Arrdc3 H2bc4 Ripk4 Fbln1 Inha Sbno2 130004C03 Calml4 Gbp7 Prg4 Plec C1ra D19Ertd409e Nhsl3 Fmnl2 Zfp36 Stat2 Gpc1 Smyd3 Gas2l3 Eno2 9430047L24Rik Hspb6 Fbxw4 Junb
Cpm Afap1l1 Srrm2 Sulf1 Col6a1 Fbxo32 Gbp3 Noxo1 AI225934 AU041474 Smpdl3a GM20265 Ptchd4 Rcan2 Parp9 Hey1 H1f2 Rlbp1 2310066F23Rik Gdnf Kng1 Stmn2 Tmt1b Enpp2 Gpr15lg
Ifi211 Jcad Hpcal1 Ecscr Loxl3 A4galt Sh3yl1 Trim15 Tgm1 Fam162a Sap18 Gpsm1 H4c1 Gda Hoxd13 Igtp Lrit2 Gadd45g Sfmbt2 Hrnr Gm5082 Camp Lsp1 H2-Q10 Bach2
Pygl Wfdc21 Col4a2 Aqp1 Ctsa Pim2 Spire1 Arhgef3 Tgtp1 Ctsw Map3k1 Nts Hyal1 D730035F11Rik Glis3 Col14a1 Nod1 Oasl2 Bmp4 Samd9l Trim34a 4930511A02Rik 5830427D02RIK Oplah Iigp1
Ly6a Ankrd52 Psmb9 Hp Pcdhb7 BC034902
